CPC001 VCAP 6H-trichostatin a-10.0
Homo sapiens, Enrichr library LINCS L1000 Chem Pert

Set type: genes differentially expressed after treatment with a drug or compound
Resource: https://clue.io/

Up-regulated or higher (142):
- COL1A1 (collagen type I alpha 1 chain)
- AURKA (aurora kinase A)
- LAP3 (leucine aminopeptidase 3)
- ARHGAP28 (Rho GTPase activating protein 28)
- MAP3K4 (mitogen-activated protein kinase kinase kinase 4)
- CXCL3 (C-X-C motif chemokine ligand 3)
- ACRV1 (acrosomal vesicle protein 1)
- STK10 (serine/threonine kinase 10)
- MAP2K5 (mitogen-activated protein kinase kinase 5)
- PPIL2 (peptidylprolyl isomerase like 2)
- BAP1 (BRCA1 associated deubiquitinase 1)
- GM2A (ganglioside GM2 activator)
- CTSB (cathepsin B)
- CCDC144A (coiled-coil domain containing 144A)
- TMEM97 (transmembrane protein 97)
- EDEM3 (ER degradation enhancing alpha-mannosidase like protein 3)
- C6orf120 (chromosome 6 open reading frame 120)
- EPCAM (epithelial cell adhesion molecule)
- GDF10 (growth differentiation factor 10)
- SERPINA1 (serpin family A member 1)
- RAB3GAP2 (RAB3 GTPase activating non-catalytic protein subunit 2)
- SPAG7 (sperm associated antigen 7)
- STUM (stum, mechanosensory transduction mediator homolog)
- ASIC2 (acid sensing ion channel subunit 2)
- BEST2 (bestrophin 2)
- CD33 (CD33 molecule)
- NPY (neuropeptide Y)
- RIPOR1 (RHO family interacting cell polarization regulator 1)
- CALCRL (calcitonin receptor like receptor)
- DHRS12 (dehydrogenase/reductase 12)
- HSPH1 (heat shock protein family H (Hsp110) member 1)
- CCR3 (C-C motif chemokine receptor 3)
- FAS (Fas cell surface death receptor)
- MFF (mitochondrial fission factor)
- ARL4C (ARF like GTPase 4C)
- DNASE1L3 (deoxyribonuclease 1L3)
- C10orf95 (chromosome 10 open reading frame 95)
- NPM1 (nucleophosmin 1)
- PLS1 (plastin 1)
- TCP11L1 (t-complex 11 like 1)
- CACNG5 (calcium voltage-gated channel auxiliary subunit gamma 5)
- TJP1 (tight junction protein 1)
- PPIG (peptidylprolyl isomerase G)
- EN1 (engrailed homeobox 1)
- DLGAP4 (DLG associated protein 4)
- ADH5 (alcohol dehydrogenase 5 (class III), chi polypeptide)
- CCL18 (C-C motif chemokine ligand 18)
- ARHGAP33 (Rho GTPase activating protein 33)
- CEP85 (centrosomal protein 85)
- EHMT1 (euchromatic histone lysine methyltransferase 1)
- ANKRA2 (ankyrin repeat family A member 2)
- COL18A1 (collagen type XVIII alpha 1 chain)
- CACNG4 (calcium voltage-gated channel auxiliary subunit gamma 4)
- C9orf40 (chromosome 9 open reading frame 40)
- C6orf62 (chromosome 6 open reading frame 62)
- H2BC8 (H2B clustered histone 8)
- PTPN21 (protein tyrosine phosphatase non-receptor type 21)
- DICER1 (dicer 1, ribonuclease III)
- CEP72 (centrosomal protein 72)
- VWA7 (von Willebrand factor A domain containing 7)
- DNAH3 (dynein axonemal heavy chain 3)
- DUSP1 (dual specificity phosphatase 1)
- ATP6V0A2 (ATPase H+ transporting V0 subunit a2)
- FBXO9 (F-box protein 9)
- GADD45A (growth arrest and DNA damage inducible alpha)
- APOOL (apolipoprotein O like)
- CACNA1D (calcium voltage-gated channel subunit alpha1 D)
- CALM1 (calmodulin 1)
- LAMA3 (laminin subunit alpha 3)
- ZNF586 (zinc finger protein 586)
- ALAS1 (5'-aminolevulinate synthase 1)
- CA12 (carbonic anhydrase 12)
- CA5BP1 (carbonic anhydrase 5B pseudogene 1)
- AKAP9 (A-kinase anchoring protein 9)
- MAPKAPK5 (MAPK activated protein kinase 5)
- ALMS1 (ALMS1 centrosome and basal body associated protein)
- MELK (maternal embryonic leucine zipper kinase)
- ISOC1 (isochorismatase domain containing 1)
- CCNA1 (cyclin A1)
- GHR (growth hormone receptor)
- C11orf71 (chromosome 11 open reading frame 71)
- CALM3 (calmodulin 3)
- CHMP6 (charged multivesicular body protein 6)
- EPHA3 (EPH receptor A3)
- TEDC2 (tubulin epsilon and delta complex 2)
- GINS2 (GINS complex subunit 2)
- NPTN (neuroplastin)
- ARSD (arylsulfatase D)
- C1QA (complement C1q A chain)
- NABP1 (nucleic acid binding protein 1)
- FAM182B (family with sequence similarity 182 member B)
- C6orf47 (chromosome 6 open reading frame 47)
- C1QB (complement C1q B chain)
- PTPRF (protein tyrosine phosphatase receptor type F)
- TMEM164 (transmembrane protein 164)
- GSC2 (goosecoid homeobox 2)
- CDO1 (cysteine dioxygenase type 1)
- NOTCH1 (notch receptor 1)
- EPB41L1 (erythrocyte membrane protein band 4.1 like 1)
- ARHGAP29 (Rho GTPase activating protein 29)
- ARF3 (ARF GTPase 3)
- POU3F2 (POU class 3 homeobox 2)
- ZNF91 (zinc finger protein 91)
- MTERF3 (mitochondrial transcription termination factor 3)
- DMTN (dematin actin binding protein)
- DDX52 (DExD-box helicase 52)
- GNAI3 (G protein subunit alpha i3)
- CDKN1C (cyclin dependent kinase inhibitor 1C)
- CPNE6 (copine 6)
- ARHGAP35 (Rho GTPase activating protein 35)
- ANO10 (anoctamin 10)
- CCNA2 (cyclin A2)
- APBB2 (amyloid beta precursor protein binding family B member 2)
- KIF15 (kinesin family member 15)
- COPS7B (COP9 signalosome subunit 7B)
- TCP10L3 (t-complex 10 like 3 (pseudogene))
- APIP (APAF1 interacting protein)
- DYNC1LI1 (dynein cytoplasmic 1 light intermediate chain 1)
- CCR9 (C-C motif chemokine receptor 9)
- BAX (BCL2 associated X, apoptosis regulator)
- TLR5 (toll like receptor 5)
- CRISP1 (cysteine rich secretory protein 1)
- FAM174C (family with sequence similarity 174 member C)
- CXCL11 (C-X-C motif chemokine ligand 11)
- CPED1 (cadherin like and PC-esterase domain containing 1)
- CDKN2A (cyclin dependent kinase inhibitor 2A)
- GABRA6 (gamma-aminobutyric acid type A receptor subunit alpha6)
- ZNF862 (zinc finger protein 862)
- PTPRC (protein tyrosine phosphatase receptor type C)
- EPS8L1 (EPS8 signaling adaptor L1)
- GNAQ (G protein subunit alpha q)
- COQ8A (coenzyme Q8A)
- IL1R1 (interleukin 1 receptor type 1)
- DKC1 (dyskerin pseudouridine synthase 1)
- CD8B (CD8 subunit beta)
- PLPBP (pyridoxal phosphate binding protein)
- AKR1C3 (aldo-keto reductase family 1 member C3)
- ATP2B1 (ATPase plasma membrane Ca2+ transporting 1)
- NEU2 (neuraminidase 2)
- DCLK1 (doublecortin like kinase 1)
- APOE (apolipoprotein E)
- PRKCQ (protein kinase C theta)

Down-regulated or lower (118):
KRT4, AUH, ACHE, COA1, MYL9, DEGS1, CHRNA4, FERMT2, NFX1, TMCO1, MAPKAPK2, FAM222B, ACSBG1, ATP2C1, MFNG, ACSL5, AASDHPPT, ADGRE3, LYRM1, CASP3, GHITM, CYP1A1, KNL1, GGCX, DAXX,
TUBB6, UBE2L6, AURKA, YRDC, B4GALT7, ADD3, ELAVL1, NUP210, EID1, ATXN1, HLA-DMA, CROCC, HOMER3, BBIP1, DNMBP, GAPDH, RFX5, CDC14A, CDV3, PRDX6, PAFAH1B1, BECN1, VPS72, DKK4, APC2,
LINC01565, HRC, CDKN2D, CSPG5, ATP5PO, RECK, PIGB, CISD1, EYA2, SCAND1, EED, DFFA, CLIC3, CADM4, ATP2A3, ARL3, ATP6V0C, NUP93, DNAJC4, PHC1, MOG, UBE3C, JMJD6, GPR161, KRT8P12,
ARHGAP25, GAA, ATP4B, SPTAN1, CD84, METRN, ASGR1, DKK3, IGFALS, AKT1, AUP1, OXA1L, PDE4DIP, CLCA1, SHB, DENND3, HMG20B, HILPDA, P3H2, CNDP2, IFRD2, STAT5B, AP3D1, ASMT, INF2,
CYP2A7P1, GPR137, CTNND1, RBM48, HLA-DRA, ING1, ASPN, TRAPPC6A, DMAC2L, TRMT5, HRH3, DIMT1, ACTR5, NUS1P3, GZMB, P2RY13, BAZ2A, AGK
